C4-2 Acly Inhibitor Enzalutamide GSE81796 3
Homo sapiens, Enrichr library RNAseq Automatic GEO Signatures Human

Study: GSE81796
Set type: genes differentially expressed between conditions of a GEO RNA-seq study

Up-regulated or higher (250):
AASS, ABAT, ABCA2, ABCC10, ABCC5, ABCG1, ABR, AC138969.4, ACAP3, ACP3, ADAM32, ADAMTSL3, ADAMTSL4, AF011889.5, AHCYL2, ALS2CL, ANK3, ANKRD18A, ANO8, AP000347.2, AP000769.1, APBB3, ARHGEF17, ASIC1, ASNS,
ASNSP1, ATG2B, ATP1B1, ATP9A, BAIAP3, BAMBI, BAZ2B, BCAT1, BEST1, BICDL2, BMS1P1, BORCS7-ASMT, BP-2189O9.2, BRD10, C16orf89, CAMK2N1, CARNS1, CARS1, CBFA2T2, CBS, CCDC144BP, CCDC78, CDH26, CDHR2, CEP164,
CHAC1, CLCN7, CLSTN3, COL6A1, COL6A2, COL7A1, CPNE7, CPSF1P1, CROCCP3, CSMD1, CTD-3074O7.11, CUL9, CXCR5, CYP2D7, DENND6B, DLG4, DLL4, DMGDH, DNAH1, DNAH10, DNAH2, DOC2A, DUSP15, DUX4L26, EFHC1,
ELF3, EME2, EVC, FADS3, FAHD2B, FAM106A, FAM153B, FAM157A, FAM228B, FAM241A, FAM27D1, FGF13, FOXO3, FRA10AC1, FRAS1, FTCD, FURIN, GNG7, GOLGA8A, GPR135, GPT, GTF2IP13, H2BC18, HAP1, HDAC10,
HEMK1, HSF4, IDUA, INPPL1, INTU, JAKMIP3, KATNIP, KCNG1, KIAA1328, KIFC2, KIR3DX1, KPNA5, KYNU, L3HYPDH, LCN12, LENG8, LMF1, LRBA, LRP10, LTB4R2, LTBP3, MAMDC4, MAN1B1, MAN2C1, MAPK12,
MAPK15, MARK1, MC1R, MICU3, MIGA1, MIPOL1, MROH1, MST1P2, MT2A, MTHFR, MYL5, MYO15A, MYO15B, NCOA3, NCOA7, NEBL, NEGR1, NEIL1, NFAT5, NMNAT2, NOPCHAP1, NOTCH2NLA, NPIPA1, NR6A1, NUPR1,
NUTM2A, OGT, PABPC1L, PARP4, PEAK1, PGM5P2, PHC1, PIEZO1, PIKFYVE, PKD1P6, PLA2G6, PLEKHG4, PLEKHM1P1, PLXNA3, PNPLA7, PPARA, PPEF2, PRH1-PRR4, PTPRM, RABGAP1L, RABL2A, RALGAPA1, RBM14-RBM4, RFX3, RGPD5,
RGS11, RNF19A, RNF207, ROCK1P1, RP11-1023L17.2, RP11-124L9.2, RP11-12A20.6, RP11-216M21.1, RP11-274B21.2, RP11-32B5.1, RP11-452D2.2, RP11-497H16.5, RP11-723O4.6, RP11-848G14.5, RP11-974F13.5, RP11-98J23.2, RPS6KA2, RTEL1-TNFRSF6B, SCNN1D, SDC4, SEMA3B, SEMA6C, SESN2, SGSM2, SLC12A9,
SLC15A1, SLC16A8, SLC22A25, SLC2A11, SLC4A3, SLC5A4, SLC6A20, SLC7A11, SLC9A3, SMG1P3, SNED1, SOD2, SPTBN5, SQSTM1, SSPOP, STX16-NPEPL1, SULT1B1, SULT1C2, SYNGAP1, TAF1C, TBC1D10C, TEP1, TEPSIN, TET2, THBS3,
TMC4, TMEM175, TMEM45A, TMEM87A, TP53INP1, TRIM16L, TRIM66, TSC22D3, TSPYL2, TTC39B, TUBE1, TUBGCP6, VPS13B, VPS13C, VPS8, VWA2, WASH5P, WDFY3, WDR27, WDR90, WNK3, ZBTB43, ZNF276, ZNF81, ZSCAN30

Down-regulated or lower (250):
AADAT, ACTL6A, ADAMTS1, ALAS1, ALPK2, ALYREF, ANAPC15, AOX1, ARHGAP6, ARHGEF26, ARL1, AS3MT, ASF1B, ASRGL1, BCCIP, BRIX1, BTG3, C1orf116, C1QBP, CAB39L, CCDC86, CCNA2, CCNB1, CCNB2, CDC42SE1,
CDC6, CDK2, CDK2AP1, CDKN3, CENPH, CENPO, CEP55, CFL1, CHCHD4, CHEK1, CHRNA2, CIAO2A, CIDEB, CMC2, COA4, COQ3, CTD-2116N17.1, CTNNAL1, CYB5A, CYCS, DBI, DCAF6, DDIT4L, DDX39A, DEGS1,
DEPDC1B, DHCR24, DHFR, DLX1, DNAJC11, DNMT1, DTYMK, E2F2, EBP, ECI2, EFCAB12, ELOVL7, ENDOD1, ERCC6L, FAM107B, FDFT1, FDPS, FEN1, FHDC1, FKBP5, FOXM1, GCSHP5, GHR, GINS1, GINS3,
GLO1, GLRX2, GOT2, GPR158, GRIN3A, GSR, GSTO1, GTF2H2, GTF3A, GTF3C6, GTSE1, H2AZ1, HDGF, HEBP2, HERC3, HGD, HILPDA, HMGB1, HMGB1P5, HNRNPA3, HNRNPM, HSD17B7, HSPE1, IDI1, IFT25,
IGF1, ILF2, INAVA, INSIG1, JMJD6, JPT1, KCNN2, KDM1A, KIF20A, KLK2, KNSTRN, KRT10, LAMA1, LDHB, LDLR, LMNB1, LYAR, LYSMD2, MAD2L1, MAFB, MAK16, MALT1, MAOA, MBOAT2, MCCC2,
MCM10, MCM4, MCM7, MCMBP, MELK, MFSD2A, MLH1, MOGAT2, MPC2, MRPL18, MRPS28, MSH2, MSMB, MYBL2, MYBPC1, MYCBP, MYO1B, NAP1L1, NAV3, NCAPG2, NKX3-1, NME1, NNMT, NTAN1, NUCLEOLIN,
NUP93, NUSAP1, OACYLP, PAICS, PARP1, PBK, PCLAF, PEX10, PGAM5, PHLDA1, PIGW, PIK3AP1, PIMREG, PLCL2, PLK1, PMEPA1, POLR2D, PPIF, PRC1, PRIM1, PRPS1, PRR11, PRR15L, PSMG1, PSMG3,
PTGES3, PTMA, PTTG1, RAB3B, RACGAP1, RAD51AP1, RANBP1, RASSF3, RBBP7, RBX1, RCC1, RFC3, RHOU, RNASEH2A, RPA3, RPF2, RPL22L1, RRM1, RRM2, RUMY4, SACK1D, SAMD1, SGO1, SHCBP1, SKA2,
SKA3, SLC25A33, SLC2A12, SLIRP, SMAD6, SMS, SNRPA1, SNRPB, SNRPG, SORD, SPAG5, SPART, SRM, SRSF8, ST6GALNAC1, STK39, STYXL2, TAGLN2, TBPL1, TCOF1, TCP1, TDG, TDP1, THBS1, TIMCC,
TIMELESS, TIMM10, TMEM69, TMEM97, TMPO, TMPRSS2, TPX2, TRIM2, TRIM36, TRIP13, TUBA1B, TUBAP2, TUBG1, TYMS, UAP1, UBE2C, UGT2B17, USP43, WDR43, WDR5, WNT7B, ZBTB10, ZMIZ1, ZPLD1, ZWILCH
